Rosiglitazone_SNU-423
Homo sapiens, Harmonizome dataset Tahoe Therapeutics Tahoe 100M Perturbation Atlas

Rosiglitazone perturbation in SNU-423 cell line (Tahoe Therapeutics)

Set type: drug perturbation
Association: gene-drug perturbation associations by differential expression of gene following drug perturbation
Measurement: gene expression by RNA-seq

Increased expression (100):
- NAMPT (nicotinamide phosphoribosyltransferase)
- FNDC3B (fibronectin type III domain containing 3B)
- FN1 (fibronectin 1)
- UGCG (UDP-glucose ceramide glucosyltransferase)
- MSN (moesin)
- ITGB1 (integrin subunit beta 1)
- DCBLD2 (discoidin, CUB and LCCL domain containing 2)
- TOP2A (DNA topoisomerase II alpha)
- SPARC (secreted protein acidic and cysteine rich)
- CENPF (centromere protein F)
- HSP90AB1 (heat shock protein 90 alpha family class B member 1)
- NAV2 (neuron navigator 2)
- PLIN2 (perilipin 2)
- ELL2 (elongation factor for RNA polymerase II 2)
- RB1CC1 (RB1 inducible coiled-coil 1)
- RTN4 (reticulon 4)
- MKI67 (marker of proliferation Ki-67)
- MYH9 (myosin heavy chain 9)
- EDIL3 (EGF like and discoidin domains 3)
- USP9X (ubiquitin specific peptidase 9 X-linked)
- STAT1 (signal transducer and activator of transcription 1)
- TNIP1 (TNFAIP3 interacting protein 1)
- ZNF292 (zinc finger protein 292)
- OGA (O-GlcNAcase)
- TENT5A (terminal nucleotidyltransferase 5A)
- SOD2 (superoxide dismutase 2)
- LAMP2 (lysosome associated membrane protein 2)
- CCNL1 (cyclin L1)
- SPAG9 (sperm associated antigen 9)
- SBF2 (SET binding factor 2)
- ARRDC3 (arrestin domain containing 3)
- PHLDB2 (pleckstrin homology like domain family B member 2)
- SPTBN1 (spectrin beta, non-erythrocytic 1)
- NPM1 (nucleophosmin 1)
- CKAP5 (cytoskeleton associated protein 5)
- HIF1A (hypoxia inducible factor 1 subunit alpha)
- KDM6A (lysine demethylase 6A)
- DIAPH3 (diaphanous related formin 3)
- PABPC1 (poly(A) binding protein cytoplasmic 1)
- PCBP2 (poly(rC) binding protein 2)
- MATR3 (matrin 3)
- ANLN (anillin, actin binding protein)
- UBA6 (ubiquitin like modifier activating enzyme 6)
- TXNRD1 (thioredoxin reductase 1)
- EZR (ezrin)
- TPX2 (TPX2 microtubule nucleation factor)
- NRIP1 (nuclear receptor interacting protein 1)
- KIF4A (kinesin family member 4A)
- GOLGA4 (golgin A4)
- ARF4 (ARF GTPase 4)
- FUBP1 (far upstream element binding protein 1)
- POLR2A (RNA polymerase II subunit A)
- CTNNB1 (catenin beta 1)
- HNRNPA1 (heterogeneous nuclear ribonucleoprotein A1)
- TXNIP (thioredoxin interacting protein)
- AHR (aryl hydrocarbon receptor)
- JMJD1C (jumonji domain containing 1C)
- MXI1 (MAX interactor 1, dimerization protein)
- PHIP (PHIP subunit of CUL4-Ring ligase complex)
- BCLAF1 (BCL2 associated transcription factor 1)
- SMC4 (structural maintenance of chromosomes 4)
- PTBP3 (polypyrimidine tract binding protein 3)
- ANXA5 (annexin A5)
- ASPM (assembly factor for spindle microtubules)
- TSC22D2 (TSC22 domain family member 2)
- OSMR (oncostatin M receptor)
- SCAF11 (SR-related CTD associated factor 11)
- B4GALT5 (beta-1,4-galactosyltransferase 5)
- FBXL5 (F-box and leucine rich repeat protein 5)
- CDCP1 (CUB domain containing protein 1)
- DSCAM (DS cell adhesion molecule)
- KIF11 (kinesin family member 11)
- SERINC1 (serine incorporator 1)
- BRWD3 (bromodomain and WD repeat domain containing 3)
- RASA2 (RAS p21 protein activator 2)
- ADAR (adenosine deaminase RNA specific)
- IPO7 (importin 7)
- NEK7 (NIMA related kinase 7)
- CHD1 (chromodomain helicase DNA binding protein 1)
- BIRC2 (baculoviral IAP repeat containing 2)
- TM9SF3 (transmembrane 9 superfamily member 3)
- DENND4C (DENN domain containing 4C)
- AFDN (afadin, adherens junction formation factor)
- NFKBIZ (NFKB inhibitor zeta)
- ADAM17 (ADAM metallopeptidase domain 17)
- FTH1 (ferritin heavy chain 1)
- BIRC6 (baculoviral IAP repeat containing 6)
- RLF (RLF zinc finger)
- SNX3 (sorting nexin 3)
- MAPK14 (mitogen-activated protein kinase 14)
- ACTR3 (actin related protein 3)
- KLF6 (KLF transcription factor 6)
- DSTN (destrin, actin depolymerizing factor)
- EEF2 (eukaryotic translation elongation factor 2)
- SYAP1 (synapse associated protein 1)
- MIS18BP1 (MIS18 binding protein 1)
- EIF2AK2 (eukaryotic translation initiation factor 2 alpha kinase 2)
- TPM3 (tropomyosin 3)
- ARHGEF12 (Rho guanine nucleotide exchange factor 12)
- CKAP2 (cytoskeleton associated protein 2)

Decreased expression (100):
- VIM (vimentin)
- IQCJ-SCHIP1 (IQCJ-SCHIP1 readthrough)
- HLA-B (major histocompatibility complex, class I, B)
- GLIS3 (GLIS family zinc finger 3)
- TMSB10 (thymosin beta 10)
- FRMD4A (FERM domain containing 4A)
- HMGA2 (high mobility group AT-hook 2)
- IER3 (immediate early response 3)
- IGFBP3 (insulin like growth factor binding protein 3)
- FTL (ferritin light chain)
- KCNMA1 (potassium calcium-activated channel subfamily M alpha 1)
- MT2A (metallothionein 2A)
- COL6A3 (collagen type VI alpha 3 chain)
- NDRG1 (N-myc downstream regulated 1)
- TPT1 (tumor protein, translationally-controlled 1)
- AGAP1 (ArfGAP with GTPase domain, ankyrin repeat and PH domain 1)
- CDH13 (cadherin 13)
- MAGI2 (membrane associated guanylate kinase, WW and PDZ domain containing 2)
- AKAP12 (A-kinase anchoring protein 12)
- MARCKS (myristoylated alanine rich protein kinase C substrate)
- TANC2 (tetratricopeptide repeat, ankyrin repeat and coiled-coil containing 2)
- RPL37A (ribosomal protein L37a)
- COL5A1 (collagen type V alpha 1 chain)
- RPS12 (ribosomal protein S12)
- IMMP2L (inner mitochondrial membrane peptidase subunit 2)
- PAPPA (pappalysin 1)
- GRIN2A (glutamate ionotropic receptor NMDA type subunit 2A)
- AHNAK (AHNAK nucleoprotein)
- CD44 (CD44 molecule (IN blood group))
- INTS6 (integrator complex subunit 6)
- GAPDH (glyceraldehyde-3-phosphate dehydrogenase)
- HLA-A (major histocompatibility complex, class I, A)
- TMEM132D (transmembrane protein 132D)
- RPS24 (ribosomal protein S24)
- RAB7A (RAB7A, member RAS oncogene family)
- HSPA5 (heat shock protein family A (Hsp70) member 5)
- RPS3 (ribosomal protein S3)
- EGFR (epidermal growth factor receptor)
- SDK1 (sidekick cell adhesion molecule 1)
- TGFBI (transforming growth factor beta induced)
- RPS8 (ribosomal protein S8)
- PGK1 (phosphoglycerate kinase 1)
- SFRP1 (secreted frizzled related protein 1)
- RAI14 (retinoic acid induced 14)
- DIAPH2 (diaphanous related formin 2)
- RPLP2 (ribosomal protein lateral stalk subunit P2)
- RPL35A (ribosomal protein L35a)
- RPS6 (ribosomal protein S6)
- CTSD (cathepsin D)
- PTMA (prothymosin alpha)
- SQSTM1 (sequestosome 1)
- SLC38A1 (solute carrier family 38 member 1)
- HDAC9 (histone deacetylase 9)
- ZSWIM6 (zinc finger SWIM-type containing 6)
- PTPRK (protein tyrosine phosphatase receptor type K)
- RPL9 (ribosomal protein L9)
- CANX (calnexin)
- LOX (lysyl oxidase)
- AFF3 (ALF transcription elongation factor 3)
- GNB1 (G protein subunit beta 1)
- ADAM12 (ADAM metallopeptidase domain 12)
- SAMD3 (sterile alpha motif domain containing 3)
- ZMYND8 (zinc finger MYND-type containing 8)
- FRMPD4 (FERM and PDZ domain containing 4)
- BICC1 (BicC family RNA binding protein 1)
- RND3 (Rho family GTPase 3)
- EXT1 (exostosin glycosyltransferase 1)
- CALR (calreticulin)
- SMYD3 (SET and MYND domain containing 3)
- EPAS1 (endothelial PAS domain protein 1)
- RPLP1 (ribosomal protein lateral stalk subunit P1)
- IFITM3 (interferon induced transmembrane protein 3)
- RPL23 (ribosomal protein L23)
- RPL36 (ribosomal protein L36)
- EFNA5 (ephrin A5)
- MACF1 (microtubule actin crosslinking factor 1)
- FBXL7 (F-box and leucine rich repeat protein 7)
- TRIO (trio Rho guanine nucleotide exchange factor)
- PRKCA (protein kinase C alpha)
- BASP1 (brain abundant membrane attached signal protein 1)
- GNAS (GNAS complex locus)
- NAP1L1 (nucleosome assembly protein 1 like 1)
- CTSB (cathepsin B)
- IL1RAPL1 (interleukin 1 receptor accessory protein like 1)
- RPL19 (ribosomal protein L19)
- RBMS3 (RNA binding motif single stranded interacting protein 3)
- MBD5 (methyl-CpG binding domain protein 5)
- LOC112694756 (uncharaterized LOC112694756)
- PDE10A (phosphodiesterase 10A)
- RPS27A (ribosomal protein S27a)
- ZCCHC7 (zinc finger CCHC-type containing 7)
- TENM2 (teneurin transmembrane protein 2)
- NAV1 (neuron navigator 1)
- RPL32 (ribosomal protein L32)
- ARL4C (ARF like GTPase 4C)
- NRN1 (neuritin 1)
- BNC2 (basonuclin zinc finger protein 2)
- ATRX (ATRX chromatin remodeler)
- RPL36A (ribosomal protein L36a)
- PITPNC1 (phosphatidylinositol transfer protein cytoplasmic 1)
